Gene list: CPC006 LOVO 6H-vorinostat-10.0
Species: Homo sapiens
Database: Enrichr library LINCS L1000 Chem Pert
Set type: genes differentially expressed after treatment with a drug or compound
Resource: https://clue.io/

Up-regulated or higher (125):
- ABR (ABR activator of RhoGEF and GTPase)
- ACADL (acyl-CoA dehydrogenase long chain)
- ACKR4 (atypical chemokine receptor 4)
- ADAR (adenosine deaminase RNA specific)
- ADARB1 (adenosine deaminase RNA specific B1)
- ADCK2 (aarF domain containing kinase 2)
- AHCYL2 (adenosylhomocysteinase like 2)
- AKR1C2 (aldo-keto reductase family 1 member C2)
- ALAS1 (5'-aminolevulinate synthase 1)
- ALDH3B1 (aldehyde dehydrogenase 3 family member B1)
- ALDH7A1 (aldehyde dehydrogenase 7 family member A1)
- AOC1 (amine oxidase copper containing 1)
- APBA1 (amyloid beta precursor protein binding family A member 1)
- APIP (APAF1 interacting protein)
- APOE (apolipoprotein E)
- ARF3 (ARF GTPase 3)
- ARHGAP28 (Rho GTPase activating protein 28)
- ARHGEF16 (Rho guanine nucleotide exchange factor 16)
- ARHGEF18 (Rho/Rac guanine nucleotide exchange factor 18)
- ARL4C (ARF like GTPase 4C)
- ARSD (arylsulfatase D)
- ASAP3 (ArfGAP with SH3 domain, ankyrin repeat and PH domain 3)
- ATP6V0A1 (ATPase H+ transporting V0 subunit a1)
- AURKA (aurora kinase A)
- BASP1 (brain abundant membrane attached signal protein 1)
- BAX (BCL2 associated X, apoptosis regulator)
- BBIP1 (BBSome interacting protein 1)
- BECN1 (beclin 1)
- BIRC2 (baculoviral IAP repeat containing 2)
- BLTP1 (bridge-like lipid transfer protein family member 1)
- BMAL1 (basic helix-loop-helix ARNT like 1)
- CA12 (carbonic anhydrase 12)
- CADM4 (cell adhesion molecule 4)
- CAPN10 (calpain 10)
- CAPN9 (calpain 9)
- CASQ2 (calsequestrin 2)
- CCDC144A (coiled-coil domain containing 144A)
- CCNA1 (cyclin A1)
- CCT8 (chaperonin containing TCP1 subunit 8)
- CD44 (CD44 molecule (IN blood group))
- CDKN2A (cyclin dependent kinase inhibitor 2A)
- CEP85 (centrosomal protein 85)
- CHRNG (cholinergic receptor nicotinic gamma subunit)
- CLEC16A (C-type lectin domain containing 16A)
- CLPTM1 (CLPTM1 regulator of GABA type A receptor forward trafficking)
- CMA1 (chymase 1)
- COL18A1 (collagen type XVIII alpha 1 chain)
- COPS7B (COP9 signalosome subunit 7B)
- COPS8 (COP9 signalosome subunit 8)
- COPZ2 (coat protein complex I subunit zeta 2)
- CPNE6 (copine 6)
- CRH (corticotropin releasing hormone)
- CRISP1 (cysteine rich secretory protein 1)
- CRKL (CRK like proto-oncogene, adaptor protein)
- CXCL10 (C-X-C motif chemokine ligand 10)
- CXCL11 (C-X-C motif chemokine ligand 11)
- CXCL3 (C-X-C motif chemokine ligand 3)
- DHRS12 (dehydrogenase/reductase 12)
- DKFZP434A062 (uncharacterized LOC26102)
- DMAC2 (distal membrane arm assembly component 2)
- DNASE1L3 (deoxyribonuclease 1L3)
- DNMT3L (DNA methyltransferase 3 like)
- DR1 (down-regulator of transcription 1)
- DRD1 (dopamine receptor D1)
- DST (dystonin)
- DTX2 (deltex E3 ubiquitin ligase 2)
- EDNRA (endothelin receptor type A)
- EPS8L1 (EPS8 signaling adaptor L1)
- ERBB3 (erb-b2 receptor tyrosine kinase 3)
- ETV2 (ETS variant transcription factor 2)
- EXOC7 (exocyst complex component 7)
- FAM174C (family with sequence similarity 174 member C)
- FBL (fibrillarin rRNA 2'-O-methyltransferase)
- FEN1 (flap structure-specific endonuclease 1)
- FERMT2 (FERM domain containing kindlin 2)
- FOXO4 (forkhead box O4)
- FZD7 (frizzled class receptor 7)
- GABBR1 (gamma-aminobutyric acid type B receptor subunit 1)
- GADD45A (growth arrest and DNA damage inducible alpha)
- GALR2 (galanin receptor 2)
- GBE1 (1,4-alpha-glucan branching enzyme 1)
- GFAP (glial fibrillary acidic protein)
- GINS3 (GINS complex subunit 3)
- GNAI2 (G protein subunit alpha i2)
- GNAI3 (G protein subunit alpha i3)
- GOLGA1 (golgin A1)
- GRM1 (glutamate metabotropic receptor 1)
- GTF2H3 (general transcription factor IIH subunit 3)
- GZMK (granzyme K)
- H2AX (H2A.X variant histone)
- HFE (homeostatic iron regulator)
- IGFBP1 (insulin like growth factor binding protein 1)
- IGHM (immunoglobulin heavy constant mu)
- ISOC1 (isochorismatase domain containing 1)
- LAMA3 (laminin subunit alpha 3)
- LIN7A (lin-7 cell polarity scaffold A)
- MAP3K4 (mitogen-activated protein kinase kinase kinase 4)
- MAPKBP1 (mitogen-activated protein kinase binding protein 1)
- MARS1 (methionyl-tRNA synthetase 1)
- MLLT11 (MLLT11 transcription factor 7 cofactor)
- NARS1 (asparaginyl-tRNA synthetase 1)
- NFIB (nuclear factor I B)
- NOLC1 (nucleolar and coiled-body phosphoprotein 1)
- NPHS1 (NPHS1 adhesion molecule, nephrin)
- NPHS2 (NPHS2 stomatin family member, podocin)
- NRG1 (neuregulin 1)
- NTRK2 (neurotrophic receptor tyrosine kinase 2)
- PLS1 (plastin 1)
- PPIG (peptidylprolyl isomerase G)
- PRDX6 (peroxiredoxin 6)
- RAB3GAP2 (RAB3 GTPase activating non-catalytic protein subunit 2)
- RARB (retinoic acid receptor beta)
- RASA1 (RAS p21 protein activator 1)
- RETREG2 (reticulophagy regulator family member 2)
- SLC17A7 (solute carrier family 17 member 7)
- STUM (stum, mechanosensory transduction mediator homolog)
- TLR5 (toll like receptor 5)
- TMEM223 (transmembrane protein 223)
- VCAM1 (vascular cell adhesion molecule 1)
- XK (X-linked Kx blood group antigen, Kell and VPS13A binding protein)
- ZNF586 (zinc finger protein 586)
- ZNF821 (zinc finger protein 821)
- ZNF83 (zinc finger protein 83)
- ZNF862 (zinc finger protein 862)
- ZNF91 (zinc finger protein 91)

Down-regulated or lower (94):
BAD, ARID5B, ZNF79, ZNHIT6, PDE4DIP, SLC25A16, CADM4, HLA-DRA, NOTCH2, RFX5, ZC2HC1C, UBE2L6, ASB4, DPF2, DMAC2L, FGA, ITCH, JMJD6, ADCY2, BCL10, PGGT1B, AKR1C1, ZNF148, PLXNA1, NHLRC2,
ADAM22, CALML4, RRP1B, ALX3, ZNHIT3, NTRK2, NUSAP1, ARID4B, TLE6, LRP3, ASMT, TMEM258, HFE, BCKDK, DNAJC4, NPAS2, LDB3, OR7A5, METRN, PSMD10, CDHR1, STAT5B, CROCC, HUNK, CD4,
ATP5MG, GPR137, CASP3, COA1, ACTR5, TXNRD1, EVL, EPRS1, PRAF2, EIF2AK1, P2RY13, HLF, USB1, HRC, FLOT1, L1CAM, MYO1F, ZNF783, VPS72, SMNDC1, DEGS1, AGER, FPGT, ERLIN1, ADCY1,
ATP6V1E1, FKBP4, DIPK2B, LINC01565, ZNHIT2, IFNA2, PI3, VAV3, MOG, NOSIP, XYLB, GPHN, APEH, HMG20B, DAXX, SH3BP5, PPM1H, CSPG5, YKT6
